Organism: Rattus norvegicus
Source: Enrichr library DrugMatrix
Set type: genes differentially expressed in rat or human cells and tissues after a compound
Resource: https://ntp.niehs.nih.gov/drugmatrix/

Up-regulated or higher (303):
Abra, Acaa2, Acadl, Acadm, Acat1, Actr10, Adprhl1, Afg3l2, Auh, Aifm1, Ak3, Alas1, Amfr, Anapc11, Ankmy2, Ankrd10, Ankrd13c, Arcn1, Arl8b, Arrdc2, Atp1b1, Atp2b1, Atp5f1a, Atp5f1c, Atp5mc3,
Atp6v1f, B3galnt1, Bag3, Bfar, Btbd1, Btg2, Bud31, Card19, Cblb, Ccdc47, Ccn2, Cct2, Cdkn1a, Chchd3, Chpt1, Cidea, Ckm, Clic2, Clic5, Clta, Clu, Cnot10, Commd8, Cops2, Cox10,
Cox6a2, Cox8b, Cpd, Cpt1b, Crat, Creg1, Cs, Cstb, Ctla2a, Ctsf, Ctsh, Cul3, Cyp2e1, Dab2ip, Ddc, Ddx24, Decr1, Depp1, Dhrs7c, Dkk3, Dnaja2, Dnajc9, Dram2, Echdc2, Echs1,
Eef1b2, Eif5, Eif5b-ps1, Enc1, Etf1, Etfb, Fabp4, Fahd2a, Fam111a, Fam162a, Fhl1, Fitm2, Folr1, Fos, Fth1, Fundc1, Fyttd1, Gbe1, Gfpt2, Glod5, Glrx3, Glul, Golga4, Gpihbp1, Grpel1,
Gspt1, Gtf2h5, Habp4, Hadhb, Hectd1, Herpud1, HIAT1, Hibadh, Hikeshi, Hipk1, Hipk2, Hmgb1, Hmgn1, Hprt1, Hrc, Hspa5, Hspa8, Hspb7, Htra3, Ifrd1, Inpp5a, Ivd, Ivns1abp, Kank1, Kars1,
Kcna2, Kdelr1, Kgd4, Klc1, Klf9, Klhl24, Kpna3, Lamb2, Lamp1, Lamtor2, Laptm4b, Ldaf1, Ldb3, Lgals3, Lias, Lmcd1, Lmod2, LOC120101643, LOC494529, Lsm14a, Lyz2, Mamdc2, Marchf6, Mfn2, Mgp,
Mier1, Mrpl11, Mrpl30, Mrpl43, Mrps23, Mrps28, Mrps35, Mxd4, Mybpc3, Mypn, Ndufa5, Ndufs6, Nek9, Nexn, Nfib, Nlgn2, Nnt, Nop10, Nop53, Nrbp2, Nsmaf, Nudt4, Oas1k, Oxr1, Pabir1,
Pacc1, Park7, Pbld1, Pccb, Pde4dip, Pdk1, Pdk4, Pdlim3, Pdlim5, Penk, Per1, Perp, Pfdn2, Pgap6, Plaat3, Plac8, Plbd1, Pln, Plpbp, Pmpca, Pnpla2, Pofut2, Poglut3, Ppfibp1, Ppm1a,
Prodh1, Psenen, Psma4, Psmb4, Psmc2, Psmd2, Ptcd3, Ptp4a3, Ptpn11, Pxmp2, Qki, Ran, Rapgef5, Rbbp7, Rbm39, Rd3l, Rere, Resf1, Retsat, Rhoa, Rhot1, Rnase4, Rnasek, Rnf10, Rnf130,
Rpl10, Rpl10a, Rpl12, Rpl23, Rpl6, Rps11, Rps19, Rps6, Rps8, Rpsa, Rufy1, Ryk, S100a9, Sdcbp, Sdf4, Serbp1, Sesn1, Sik1, Slc30a9, Slc6a8, Sln, Sod2, Son, Sorbs1, Spag9,
Sparcl1, Spop, Spsb1, Srrm2, St3gal6, Stard7, Stat3, Sult1a1, Sypl1, Tbca, Tcp11l2, Tfam, Timm8a1, Tmed2, Tmem134, Tmem252, Tmem38a, Tnfsf12, Tnni3, Tnrc6a, Tns1, Tomm20, Tpm1, Trappc13, Trim63,
Tsc22d3, Tspan3, Ttc7b, Tubb4b, Txlnb, Txndc12, Txnip, Uba2, Ube2b, Ube2j2, Ugp2, Use1, Vdac2, Vdac3, Vegfa, Wbp1l, Wbp2, Wdr77, Xirp1, Ybx1, Ybx3, Ythdf1, Ywhae, Ywhah, Zfp330,
Zfp36l2, Zfp598, Zfp638

Down-regulated or lower (297):
Acads, Acta1, Acta2, Actn2, Adam15, Adamtsl4, Adra1b, Akr1b1, Alad, Alas2, Aldh6a1, Alpk3, Ap2m1, Apoo, Araf, Arhgap21, Arid2, Arl6ip5, Armc10, Asic3, Atp5mc1, Atp5mc2, Atp5pb, Atp5po, Atp6v1c1,
Banf1, Bckdhb, Bola3, Brd2, Bri3, Bsg, C1qa, C1qb, C1qbp, C1qc, Calm2, Calm3, Casq1, Casq2, Cavin1, Cbx6, Ccdc80, Ccnd2, Ccng1, Cdc42, Cfl1, Ciapin1, Cib1, Cisd1, Cisd3,
Clns1a, Coa5, Col4a1, Col4a5, Col5a1, Col6a1, Col6a3, Cope, Cops9, Coq7, Cox14, Cox5a, Cryab, Csde1, Cspg4, Csrp3, Ctnnal1, Cuta, Cxxc5, Dapk1, Dcn, Dennd5a, Dhrs11, Dlat, Dlc1,
Dmac1, Dnajc15, Doc2g, Dsp, Dstn, Dynll1, Egln3, Ehd2, Eif4g2, Eln, Faap24, Fbxw5, Fh, Fhl2, Fitm1, Fkbp1a, Flna, Foxa3, G0s2, Gadd45a, Gfm1, Gga3, Gja1, Gpc1, Gpx3,
Grn, Gstp1, Guk1, Hacd1, Hcfc1r1, Higd2a, Hk1, Hmga2, Hopx, Hspb6, Ibsp, Id3, Idh3g, Igfbp5, Immt, Inha, Iqsec2, Isg20l1, Itga7, Itm2c, Kansl2, Kcnk3, Klc4, Pnp, Kmt2b,
Lage3, Lamtor1, Ldha, Lgals3bp, LOC100910558, LOC690109, Lrpprc, Ltbp4, Luc7l2, Macrod1, Mag, Mapk1, Mat2b, Mavs, Mbd3, Mcrip2, Mdh2, Mfap5, Micos10, Miga2, Mims1, Mlip, Mmp15, Mpst, Mrpl15,
Mrpl17, Mrpl18, Mrpl28, Mrpl3, Mrps16, Mrps18b, Mrps24, Mrps5, Mrps7, Msl3, Mtx2, Myadm, Myl3, Ndufa10l1, Ndufa3, Ndufaf8, Ndufb10, Ndufb11, Ndufb8, Ndufs2, Ndufs7, Nedd4, Nedd8, Nid2, Nipsnap1,
Npc2, Nptxr, Nrep, Ntmt1, Obscn, Ola1, Osbpl9, Ostf1, P4hb, Paqr6, Pcbp1, Pcmtd2, Pcolce, Pcsk6, Pfdn1, Pgam1, Pgk1, Phospho1, Pitpnb, Pklr, Pkp2, Pla2g5, Plxnd1, Pmm2, Popdc2,
Ppa1, Ppif, Ppp1cc, Ppp1r14c, Ppp1r18, Ppp1r9b, Ppp2ca, Ppp2r1b, Prc1, Prdx1, Prdx2, Prpf6, Prph, Psmb3, Psmd11, Psme1, Pts, Rab3a, Rack1, Ramp2, Rbis, RGD1561181, Rheb, Rhoc, Rnf114,
Rnpep, Rpl39, Rps10, Rps15, Rps20, Rps3a, Rrad, Rraga, Rrp7a, RT1-Da, Rtl8a, S100b, Sar1b, Schip1, Scn1b, Sdhb, Sdhd, Selenop, Serf2, Sert1, Sh3bgr, Shank3, Slc16a1, Slc25a3, Slc25a4,
Smad5, Smyd2, Snw1, Sox18, Sparc, Sptbn1, Src, Sub1, Swi5, Tfrc, Tgm2, Timm17a, Timm21, Timm23, Tjp1, Tle5, Tln1, Tmcc2, Tmed7, Tmem14c, Tmem256, Tmem50a, Tmem50b, Tmem65, Tpm4,
Tppp3, Tprg1l, Tpt1, Trappc2l, Trim72, Tuba1b, Tubb5, Ubl3, Ucp2, Unc119, Uqcc1, Uqcc2, Uqcrc2, Uqcrh, Urod, Vegfb, Vim, Vps25, Vps29, Wsb2, Ywhag, Zfp36l1

Set: Etidronate-1005 mg/kg in Water-Rat-Heart-3d
